Set: Differential Folr2 Vs Tumor-Associated GSE155841 1
Species: Mus musculus
Database: Enrichr library RNAseq Automatic GEO Signatures Mouse
Study: GSE155841
Set type: genes differentially expressed between conditions of a GEO RNA-seq study

Up-regulated or higher (250):
Cd209f, Septin8, Inpp4a, Snx2, Ift54, C5ar1, Ca13, Sash1, Snx25, Ophn1, Eps15, Chchd6, Mgat1, Rin2, Gas2l1, Lgals9, Cycs, Rab11fip5, Tenm4, Siglec1, Sec14l1, Treml6, Epb41l3, Scamp5, Il21r,
Rbsn, Plppr3, Hpse, Nek6, Apoc2l, Cbr2, Fcgr2b, Mfap3l, H2-T27, BC106179, Gfm1, Gpr84, Hip1, Pkp4, Etv5, Mcoln2, Bcar3, Scarf1, Stard3nl, Anxa4, Tmem141, Tbc1d2, Srxn1, Bhlhe41, Agtrap,
Hs1bp3, Etv1, Sod2, Fbxo33, Plekhm1, Vps8, Snx29, Ttc12, Thrb, Bbs7, Rnase2b, Pcdhga10, Cenpb, Pepd, Wdr7, B3gnt3, Mtcl2, Mdga1, Castor2, Cgrrf1, Plxna1, Slc5a11, Pla2g2d, P2ry12, Cd36,
Osbpl1a, Fpr1, Tmem165, C6, Kif13b, A530064D06RIK, Trim29, Nrp1, Lpar1, Dab2, Rgl1, Slc36a1, Slc39a12, Vat1, Hal, Slc7a8, Plpp3, Rhobtb1, Slc25a31, Tpra1, Snx9, Pgap6, Cln5, Cd200r4, Pcdhgb5,
Camk1, Fut8, Ldlrad3, Slc9a9, Trpm2, Fez2, St6gal1, Fcgrt, Cd244a, Wdr62, Apoc2, Tmprss4, Spire1, Fth1, Xxylt1, Ninj1, Plekhb2, Dock7, Tpp1, Pxdc1, Slc16a6, Gm5995, Adcy9, Fxyd2, Pcolce2,
Ldha, Trim26, Gstp1, Gm12537, Clcn5, Mocs2, Serpinb1b, Il10, B4galt7, Gas6, S1pr1, Emp1, Kcnab2, Clec2g, Mtss1, Pi4ka, C2cd2l, Bkgd, Tmem268, Scn3b, Cdk18, Gm37988, Dennd1a, Plod1, Btnl2,
Tgfbr2, Bin1, Tbxas1, Fabp3, Stard8, Plekhg6, Fcna, Serpinb6a, Gm16464, Pltp, Tns1, Asb18, Paqr9, Rarres1, Nxpe5, Ctsb, Ly9, Ethe1, Enpp1, Atp6v1g1, Folr2, Adcy3, Usp2, Epb41l1, Slc25a51,
Afp, Ap2s1, Bmal1, Chp2, Fam219a, Nasp, AC149090.1, Tfpi, Mgat4b, Gm19680, Hyal2, Stab1, Impg2, Gm2666, Rabl6, Snx3, Cd163, Lyve1, Akr1c12, Ncbp2as2, Gm10233, Cep78, Ap2m1, Blvrb, Tfec,
Mink1, Tmem86a, Rd3, St6galnac4, Snx24, Frmd4b, Scly, Rcn3, Als2cl, Mindy1, P2ry13, Tnfrsf1a, Papss2, Kdg4-ps2, Mvb12b, Pon3, Mlkl, Arhgef37, Alg14, Eif4e, Sh3gl1, Dnajc12, Cbr3, Cd38, Phyh,
Agpat3, Fam110b, Slc66a1, Nme4, Aph1b, Slc12a7, Paox, Trpv4, Rxra, Wfdc17, Pde8b, Cyp2j6, Snap29, Prxl2b, Cd28, F13a1, Acot4, Ccl6, Tspan3, Cebpzos, Dnase2a, Snx6, Gpx3, Chst1, Pgm2l1

Down-regulated or lower (250):
5730507C01Rik, 9130008F23Rik, AC133103.1, AC168977.1, Acap1, Acer2, Ackr3, Adcyap1r1, Adgre1, Adgrg3, Adgrg5, Adora3, Alox15, Amigo2, Apobr, Apoc1, Asb2, Aspa, Atp2a3, Bmp6, Bri3bp, Btg2, C4b, C77370, Ca6,
Cadps2, Capn3, Caskin1, Ccl17, Ccm2l, Cd177, Cd209a, Cd209b, Cd209d, Cd24a, Cdkn2a, Chpf, Cldn10, Clec1b, Clec9a, Cntn5, Col18a1, Col23a1, Cplx2, Csf1, Csta2, Ctla2a, Ctse, Cxcl13, Cyp26a1,
Cytip, Dach1, Dapp1, Dennd4a, Derl1, Dgkg, Dnah12, Dnaja4, Dpp4, Dyrk3, Enah, Entpd2, Epas1, Epha4, Erc2, F5, Fabp4, Fam187b, Fam3b, Fgfr1, Fhl3, Fndc7, Gadd45a, Galnt12, Garnl3,
Gata6, Gfod1, Gfpt2, Gimap1, Gimap6, Gimap9, Glb1, Gm10136, Gm11346, Gm12258, Gm15807, Gm31520, Gm5913, GM9747, Gpr162, Gpr171, Grap2, H2-DMb2, H2-Oa, Hhipl1, Hp, Htr7, Id2, Ifitm1, Ikzf3,
Il1b, Il1rl1, Il2ra, Ipcef1, Itga6, Itga8, Itgax, Itgb1, Kcnj10, Kcnn3, Khk, Klhdc4, Klrb1b, Klri2, Klrk1, Kmo, Lag3, Lbr, Lcn2, Lepr, Lrrc3, Lrrc32, Lrrk2, Ltbp1, Ly6a2,
Mall, Mapkapk3, Mcemp1, Mcu, Mfge8, Mlf1, Mmp13, Mmp28, Mtcp1, Mtmr11, Muc20, Mycl, Myo1b, Ncald, Nccrp1, Ndrg2, Net1, Npr3, Nr4a3, Nt5e, Ocln, Ocstamp, Odad4, Ofcc1, Orm1,
Orm3, Ovgp1, P2rx1, P2ry10, P2ry2, Paqr7, Pbld2, Pdlim7, Pgap4, Pglyrp1, Pi16, Pim1, Pkp3, Plekhg1, Plin1, Polr3gl, Ppm1e, Ppp1r26, Prg4, Prickle1, Prkcg, Prkcq, Prodh, Prok2, Proser2,
Psg25, Ptger4, Ptges, Ptk2b, Rab27a, Rab44, Ramp1, Rbm38, Rflnb, Rgs2, Rnf125, Rnf144b, Rogdi, Rps8-ps5, Rpsa-ps10, Rxrg, Ryr2, S100pbp, Sel1l3, Selp, Septin1, Serpinb2, Sfrp1, Shank3, She,
Shisa9, Siglecf, Siglecg, Slc16a9, Slc22a17, Slc24a5, Slc27a3, Slc37a1, Slfn4, Slpi, Smim3, Smim5, Sorl1, Sox7, Srgap3, St14, St3gal6, St7, Stbd1, Stk32c, Stk40, Tbc1d30, Tcf23, Tcf24, Tdo2,
Tgfb2, Tle1, Tln2, Tmem119, Tmem156, Tmem198, Tmem215, Tmem64, Tmem91, Tmigd3, Tnfrsf18, Tnfsf14, Tnik, Tox2, Trim43a, Trp53i11, Tspan13, Ttc28, Ubash3a, Vcan, Vill, Vmn2r26, Wnt2, Zfpm1, Zmynd15
